# CRCGN010_HEPG2_24H:N12

Organism: Homo sapiens
Source: Harmonizome dataset Carcinogenome Chemical Perturbation Carcinogenicity Signatures
Set type: small molecule perturbation
Association: gene-small molecule perturbation associations by differential expression of gene following small molecule perturbation
Measurement: gene expression by L1000 assay

vinyl toluene 1.24 um perturbation at 24 h in HEPG2 (Carcinogenome)

Increased expression (36):
AMDHD2 STK10 MAP7 LPAR2 E2F2 CXCL2 P4HTM NR1H2 CASP2 NOTCH1 SATB1 DIPK1A SMIM40 NUDT9 PEX11A BZW2 EVL PLSCR3 TREM1 GSTZ1 ADO NMU LOC122526780 UBQLN2 BIRC2
SSBP2 HLA-DRA CISD1 ADAM10 NOSIP TNFAIP6 CHN1 HBA1 RFC5 DYRK3 VAPA

Decreased expression (21):
HERPUD1, ADI1, DNM1L, NRIP1, ANKRD10, KDM3A, ZNF586, SLC7A5, TARBP1, LDHD, VDAC1, HSPB1, FGFR4, RBM15B, HYOU1, COG2, ATP6V1D, GNAS, BLCAP, ABCC4, P3H2
